# Genes Regulated Dimethyl-2-Ketoglutarate Dkg GSE74031 1

Organism: Homo sapiens
Source: Enrichr library RNAseq Automatic GEO Signatures Human
Set type: genes differentially expressed between conditions of a GEO RNA-seq study

Up-regulated or higher (250):
GPATCH2L, BRPF3, MMP1, ADAMTSL4, HHLA1, G0S2, ARRDC3, RAB8B, SPAG4, ITGA2, HECA, KLF6, DUSP1, GLRX, CARD6, ZSWIM8, PNRC1, EFR3B, RIMKLA, RELN, TNFRSF10D, IL27RA, SGSH, KDM3A, DENND3,
MSMO1, CRY2, PFKFB4, ADPRHL1, DEPP1, ZBTB41, POLR2A, BHLHE40, IL7R, FTL, MTRNR2L8, CHSY1, KDM4B, HIPK3, DDIT4, MKNK2, H2AC6, UBC, MICAL1, BBS2, KLF13, WASH3P, CLIP4, ERO1A, LAMB2,
FAM13A, ENO2, HBP1, AKR1C3, PELI1, P4HA1, SLAMF7, CD163L1, RORA, ZNF470, DDHD2, GBE1, RASSF4, SAMD4A, RALGDS, SLC25A36, DTNA, KDM5C, P4HA2, FAM219A, ACADVL, PHF1, UBN2, WDR26, MYO1E,
ARFGEF3, SLC6A6, PAG1, MTRNR2L4, ANO6, FLNB, LOX, CALB1, NCOA3, SLC2A3, STC1, KLHL12, IRF7, PGM2L1, ANKZF1, ALDOC, ADAMTS16, IL32, SLC5A3, ADAMTS1, PLEKHA1, NARF, INSIG2, MTRNR2L12, ELL2,
HK2, SNX33, ZDBF2, SLC2A1, TCP11L2, PRCD, AP000769.1, FBXL5, EEF1AKMT3, PDK1, WSB1, TXNIP, ARLN, DOCK6, SLC48A1, CA9, BNIP3, YPEL5, PTK6, RP11-61L23.2, KDM6B, ANGPTL4, MSANTD3, RASSF2, TP53INP1,
RHOB, SLC44A3-AS1, MAP2K1, KLF10, MTRNR2L11, PER1, ZSCAN30, SP100, SPANXB1, PHF21A, TSPYL2, MMP3, DOCK4, MAST4, CRABP2, CREBRF, WTAPP1, KCTD11, POLG, WASH5P, PFKFB3, TCAF2, SPICE1, PLIN2, KLHL24,
SCGB3A2, INO80D, TMEM45A, CALCOCO1, YEATS2, OGA, ITPR1, MXI1, TGFB1I1, DGKA, CNTNAP1, MNMIP1, MAP3K7CL, SLC17A5, TAF7, CASP4, MTRNR2L10, IRF9, ESM1, PPP1R3B, CNOT8, KAT6B, PLAT, EGLN1, ID1,
ARRDC4, WDR45B, CRY1, PLOD2, AMPD3, STRIP2, PPFIA4, ATOSB, PLCXD1, E2F7, ABHD12B, PPP2R5B, KDM7A, MYH15, ZNF841, SEMA4B, HILPDA, MTRNR2L3, TGFA, NEDD4, ZNF292, NBR1, KLF11, ABCB6, VLDLR,
ITGA5, GABRP, TPBG, ERRFI1, AOC2, MTMR4, MTRNR2L1, POFUT4, IER3, AHNAK, MTMR11, BCL6, DNAJB2, ZNF160, VGLL4, SLC7A11, TGIF1, LRRK1, GPRC5A, PYGL, DNAH11, MYZAP, IPMK, NDRG1, TIPARP,
USP53, H1-0, MTRNR2L6, EGLN3, PGK1, FAM162A, CMB9-22P13.1, ATXN3, KHNYN, FNBP4, ZBTB25, GSTM3, ZNF542P, TM4SF19, BNIP3L, CCNG2, BACH1, CYLD, JUNB, IL6R, H1-2, VEGFC, LRP2BP, KLHDC2, ISG20

Down-regulated or lower (250):
ACAD9, ACO1, ACTB, ACTG1, AMOTL2, ANK2, ANOS1, ANP32A, ANP32B, ANTXR1, APEX1, ARL4C, ATF4, BDH1, BIRC5, C12orf57, C3, CALM2, CAPN2, CCNB1, CCND1, CD22, CD74, CD99L2, CDC20,
CDCA7, CDH4, CDK4, CHST11, CKLF, CLIC6, COL4A2, COL7A1, COL8A1, CPVL, CSF3, CXCL1, DAP, DCBLD2, DCTPP1, DDX21, DDX39A, DKK1, DUT, DYNC2I2, EBNA1BP2, EEF1D, EFEMP1, EHD1, EIF2S3,
EIF3C, EIF4A1, EIF6, EPHB2, ERGIC1, F2RL1, FADS2, FAM20C, FARSB, FBXW8, FEN1, FHOD3, FLOT1, FLRT2, FOXQ1, FUT8, GALNT10, GAS6, GGT5, GINS4, GPATCH4, GPX1, GTF2F2, H2AZ1, HADH,
HCFC1R1, HEG1, HIF1A, HLA-DRA, HMGB1, HMGB3, HMGN2, HNRNPA1, HNRNPA2B1, HNRNPA3, HNRNPAB, HNRNPF, HNRNPM, HSD17B10, HSP90AB1, HSPA8, HSPD1, HTRA1, HYI, HYOU1, IARS1, IFIT1, IFIT2, IFIT3, IGFBP4,
IGFBP7, IL11, ILF3, IMPDH2, IPO4, IRS1, ITGA3, ITGA6, ITGB5, JMJD8, KIFC3, KRT80, LAMA3, LASP1, LDHB, LGALS3BP, LMNB1, LMNB2, LRRC20, LTBP2, MARS1, MAT2A, MCAM, MCM2, MCM3,
MCM4, MCM5, MCM6, MCM7, MICAL2, MLPH, MOK, MRPL12, MRPL24, MRTO4, MT-ATP6, MT-ATP8, MT-CO1, MT-CO3, MT-CYB, MT-ND1, MT-ND2, MT-ND3, MT-ND4, MT-ND4L, MT1E, MTATP6P1, MTCO1P12, MTHFD1, MTND2P28,
MTND4P12, MYBL2, NAP1L1, NDST1, NIBAN1, NLE1, NME1, NNMT, NOLC1, NPAS2, NPM1, NPM3, NRM, NRP1, NT5E, NUCKS1, NUCLEOLIN, OASL, P3H2, PA2G4, PARK7, PCLAF, PCNA, PDAP1, PDE4B,
PHB2, PLAU, PLK1, PMEPA1, POFUT1, POLA1, POLD2, POLR1A, POLR1G, POLR2L, PPIA, PPIB, PRKACB, PRMT6, PRPF19, PRSS23, PSAT1, PTGES, PTMA, QTRT1, RANBP1, RBM3, RPL10A, RPL19, RPL41,
RPL6, RPL7A, RPLP0, RPS24, RRS1, RUVBL1, S100A6, SDC1, SERBP1, SF1, SFPQ, SFXN2, SHMT2, SLC1A5, SLC25A12, SLC38A1, SLC7A1, SLC7A5, SNTB1, SOX9, SP140, SREBF1, SRSF1, SRSF2, SSRP1,
STEAP3, TAGLN2, TARS1, TGFBI, TGM2, THBS1, TIMM10, TIMM13, TIMP2, TIMP3, TINAGL1, TMED10, TMEM109, TMSB4X, TNS3, TRA2B, TUBA1B, TUBB, UBP1, UHRF1, UTP14A, UTP20, WARS1, WDR46, YARS1

Study: GSE74031
